Gene list: CPC002 VCAP 24H-rs 67333 hydrochloride-10.0
Species: Homo sapiens
Database: Enrichr library LINCS L1000 Chem Pert
Set type: genes differentially expressed after treatment with a drug or compound
Resource: https://clue.io/

Up-regulated or higher (55):
ACTL7B, ADA, ADRA1A, ALDH18A1, APOB, ARHGEF2, ASMT, ATP2B1, ATP6V0B, B9D2, BGN, BLNK, C1orf54, C2orf72, CALU, CASP10, CCDC22, CD55, CDK12, CGGBP1, CHST3, CIB2, CLN8, CLPP, CPN2,
CUL5, CYP17A1, DECR1, DPM2, DPY19L4, DSG2, EEF1G, EPB41L2, ERBIN, GCAT, GPR161, IPO13, JPT2, KCNJ12, MTCL1, NAXD, NOX4, OLFML2B, PPAT, PRKAR1B, RENBP, REX1BD, XBP1, ZNF783, ZNF79,
ZNHIT2, ZSCAN12, ZSCAN16, ZYX, ZZEF1

Down-regulated or lower (46):
NPAS2, MEAK7, TAF6, DPT, PCNA, NPRL3, APOOL, ADRB3, MCTP1, NENF, BUB1, CDK16, NPR1, KLHL26, IGFBP1, AGL, PRDM16, SHTN1, HBS1L, SOS2, IGFBP2, AASS, PTMA, HNRNPH2, SFRP1,
KIF18B, NCAPD2, ZNF148, GRID2, CYLD, DLG3, IKBKB, KDELR2, DDIT4, CD3E, PCLAF, NR4A3, NALF2, ADAM17, CYBB, DSN1, GJB5, MAGI1, ITIH4, DNMT1, ZWILCH
